Gene list: CB-88-OC19_0.1uM
Species: Homo sapiens
Database: Harmonizome dataset NIBR DRUG-seq U2OS MoA Box Gene Expression Profiles
Description: Dose=0.1uM, Prenalterol, beta-Adrenoceptor Agonists targeting ADRB1 (Novartis, 42396)
Link: https://pubchem.ncbi.nlm.nih.gov/compound/42396
Set type: drug perturbation
Association: gene-drug perturbation associations by differential expression of gene following drug perturbation
Measurement: gene expression by RNA-seq

Increased expression (8):
CDC20, CCDC169-SOHLH2, TUBA3C, UBC, NOP56, TUBB4B, RPL19, RPL23
